Set: CPC003 VCAP 6H-suloctidil-10.0
Species: Homo sapiens
Database: Enrichr library LINCS L1000 Chem Pert
Set type: genes differentially expressed after treatment with a drug or compound
Resource: https://clue.io/

Up-regulated or higher (59):
- ABCC8 (ATP binding cassette subfamily C member 8)
- ADAM10 (ADAM metallopeptidase domain 10)
- ADAMTS8 (ADAM metallopeptidase with thrombospondin type 1 motif 8)
- ADH5 (alcohol dehydrogenase 5 (class III), chi polypeptide)
- ALDH18A1 (aldehyde dehydrogenase 18 family member A1)
- ARHGAP25 (Rho GTPase activating protein 25)
- ARHGAP28 (Rho GTPase activating protein 28)
- ARHGAP32 (Rho GTPase activating protein 32)
- AURKA (aurora kinase A)
- BBIP1 (BBSome interacting protein 1)
- BMP3 (bone morphogenetic protein 3)
- BRAP (BRCA1 associated protein)
- CA12 (carbonic anhydrase 12)
- CAPRIN1 (cell cycle associated protein 1)
- CASP1 (caspase 1)
- CBFA2T2 (CBFA2/RUNX1 partner transcriptional co-repressor 2)
- CBLL1 (Cbl proto-oncogene like 1)
- CCDC92 (coiled-coil domain containing 92)
- CCKAR (cholecystokinin A receptor)
- CCL25 (C-C motif chemokine ligand 25)
- CCR1 (C-C motif chemokine receptor 1)
- CD40 (CD40 molecule)
- CDC20 (cell division cycle 20)
- CDK2 (cyclin dependent kinase 2)
- CDKN1B (cyclin dependent kinase inhibitor 1B)
- CHRDL1 (chordin like 1)
- CIZ1 (CDKN1A interacting zinc finger protein 1)
- CORO1A (coronin 1A)
- CRBN (cereblon)
- CREB1 (cAMP responsive element binding protein 1)
- DNMT3L (DNA methyltransferase 3 like)
- DSP (desmoplakin)
- EIF5A (eukaryotic translation initiation factor 5A)
- ELK4 (ETS transcription factor ELK4)
- EP400 (E1A binding protein p400)
- GAPDH (glyceraldehyde-3-phosphate dehydrogenase)
- GMNN (geminin DNA replication inhibitor)
- GNB5 (G protein subunit beta 5)
- GNG5 (G protein subunit gamma 5)
- GRID2 (glutamate ionotropic receptor delta type subunit 2)
- IFT81 (intraflagellar transport 81)
- IGFBP1 (insulin like growth factor binding protein 1)
- IGFBP2 (insulin like growth factor binding protein 2)
- IL22RA1 (interleukin 22 receptor subunit alpha 1)
- MSH6 (mutS homolog 6)
- NAV2 (neuron navigator 2)
- NAXD (NAD(P)HX dehydratase)
- NPHS1 (NPHS1 adhesion molecule, nephrin)
- NPM1 (nucleophosmin 1)
- NPR2 (natriuretic peptide receptor 2)
- NPRL3 (NPR3 like, GATOR1 complex subunit)
- NRF1 (nuclear respiratory factor 1)
- PDIA6 (protein disulfide isomerase family A member 6)
- PIGF (phosphatidylinositol glycan anchor biosynthesis class F)
- PTK2B (protein tyrosine kinase 2 beta)
- PUM2 (pumilio RNA binding family member 2)
- RASGRP2 (RAS guanyl releasing protein 2)
- TFDP1 (transcription factor Dp-1)
- TRIM13 (tripartite motif containing 13)

Down-regulated or lower (24):
- AKR1C1 (aldo-keto reductase family 1 member C1)
- ALMS1 (ALMS1 centrosome and basal body associated protein)
- APOOL (apolipoprotein O like)
- ATXN7L1 (ataxin 7 like 1)
- BAG3 (BAG cochaperone 3)
- BNIP3L (BCL2 interacting protein 3 like)
- C2 (complement C2)
- CCL5 (C-C motif chemokine ligand 5)
- CHPF2 (chondroitin polymerizing factor 2)
- CNOT4 (CCR4-NOT transcription complex subunit 4)
- DOCK9 (dedicator of cytokinesis 9)
- FHL2 (four and a half LIM domains 2)
- FKBP4 (FKBP prolyl isomerase 4)
- HNRNPH2 (heterogeneous nuclear ribonucleoprotein H2)
- HTR3A (5-hydroxytryptamine receptor 3A)
- IKBKB (inhibitor of nuclear factor kappa B kinase subunit beta)
- ITCH (itchy E3 ubiquitin protein ligase)
- ITGA8 (integrin subunit alpha 8)
- KCND2 (potassium voltage-gated channel subfamily D member 2)
- KYAT3 (kynurenine aminotransferase 3)
- RAB31 (RAB31, member RAS oncogene family)
- SNTB2 (syntrophin beta 2)
- TNFRSF21 (TNF receptor superfamily member 21)
- WASHC3 (WASH complex subunit 3)
